Harringtonine_NCI-H596
Homo sapiens, Harmonizome dataset Tahoe Therapeutics Tahoe 100M Perturbation Atlas

Harringtonine perturbation in NCI-H596 cell line (Tahoe Therapeutics)

Set type: drug perturbation
Association: gene-drug perturbation associations by differential expression of gene following drug perturbation
Measurement: gene expression by RNA-seq

Increased expression (60):
- PDE4D (phosphodiesterase 4D)
- SLTM (SAFB like transcription modulator)
- EGFR (epidermal growth factor receptor)
- PER1 (period circadian regulator 1)
- CTNNA1 (catenin alpha 1)
- HNRNPU (heterogeneous nuclear ribonucleoprotein U)
- GRAMD1B (GRAM domain containing 1B)
- USP3 (ubiquitin specific peptidase 3)
- PDE10A (phosphodiesterase 10A)
- ATF4 (activating transcription factor 4)
- MT2A (metallothionein 2A)
- RTN4 (reticulon 4)
- TXNRD1 (thioredoxin reductase 1)
- EZR (ezrin)
- RPL11 (ribosomal protein L11)
- NUP58 (nucleoporin 58)
- TOP1 (DNA topoisomerase I)
- MED13L (mediator complex subunit 13L)
- SDC4 (syndecan 4)
- RPL37A (ribosomal protein L37a)
- PGK1 (phosphoglycerate kinase 1)
- ELOVL5 (ELOVL fatty acid elongase 5)
- KTN1 (kinectin 1)
- SRGAP1 (SLIT-ROBO Rho GTPase activating protein 1)
- ZNF292 (zinc finger protein 292)
- EGR1 (early growth response 1)
- ANXA2 (annexin A2)
- PRRC2C (proline rich coiled-coil 2C)
- HSP90AA1 (heat shock protein 90 alpha family class A member 1)
- RPS6 (ribosomal protein S6)
- APBB2 (amyloid beta precursor protein binding family B member 2)
- NAMPT (nicotinamide phosphoribosyltransferase)
- SAMD4A (sterile alpha motif domain containing 4A)
- TAF1D (TATA-box binding protein associated factor, RNA polymerase I subunit D)
- APP (amyloid beta precursor protein)
- IFIT2 (interferon induced protein with tetratricopeptide repeats 2)
- TNFAIP3 (TNF alpha induced protein 3)
- ZC3HAV1 (zinc finger CCCH-type containing, antiviral 1)
- POTEF (POTE ankyrin domain family member F)
- AOPEP (aminopeptidase O (putative))
- HSP90B1 (heat shock protein 90 beta family member 1)
- ZFAND3 (zinc finger AN1-type containing 3)
- ARIH1 (ariadne RBR E3 ubiquitin protein ligase 1)
- THSD4 (thrombospondin type 1 domain containing 4)
- RIGI (RNA sensor RIG-I)
- GRB10 (growth factor receptor bound protein 10)
- CXCL8 (C-X-C motif chemokine ligand 8)
- DSCAM (DS cell adhesion molecule)
- TMSB10 (thymosin beta 10)
- PCCA (propionyl-CoA carboxylase subunit alpha)
- BBX (BBX high mobility group box domain containing)
- SLC2A13 (solute carrier family 2 member 13)
- LRP1B (LDL receptor related protein 1B)
- NAP1L1 (nucleosome assembly protein 1 like 1)
- KMT2E (lysine methyltransferase 2E (inactive))
- ANKRD17 (ankyrin repeat domain 17)
- SETD5 (SET domain containing 5)
- PDE3A (phosphodiesterase 3A)
- SPAG9 (sperm associated antigen 9)
- RSRC2 (arginine and serine rich coiled-coil 2)

Decreased expression (55):
VIM, FN1, EXT1, TRIO, NDRG1, CD44, JMJD1C, GBE1, IGF2BP2, MYO10, GOLGA4, ATP13A3, IMMP2L, SLIT2, RBM39, P4HB, FNDC3B, CD55, ASPH, ATP1B3, UBR5, AKAP12, MCL1, JUN, PARD3,
SQSTM1, TPT1, AGAP1, PLCB1, SEMA3A, KLF10, SRRM2, GAPDH, STC1, ERO1A, PTMA, B2M, KMT2C, SOD2, TAX1BP1, HSP90AB1, SRPK2, WAC, RAPGEF2, FOSL1, FNDC3A, HNRNPC, PPP1R15A, PABPC1, TCF12,
LDHA, CDH13, CHD1, PDLIM5, DOCK4
